Set: LJP005 MDAMB231 24H-neratinib-10
Species: Homo sapiens
Database: Enrichr library LINCS L1000 Chem Pert
Set type: genes differentially expressed after treatment with a drug or compound
Resource: https://clue.io/

Up-regulated or higher (75):
- COLEC12 (collectin subfamily member 12)
- GREB1 (growth regulating estrogen receptor binding 1)
- TSC22D3 (TSC22 domain family member 3)
- NUPR1 (nuclear protein 1, transcriptional regulator)
- HMGCR (3-hydroxy-3-methylglutaryl-CoA reductase)
- AARS1 (alanyl-tRNA synthetase 1)
- PIR (pirin)
- S100A10 (S100 calcium binding protein A10)
- SEL1L3 (SEL1L family member 3)
- VAT1 (vesicle amine transport 1)
- EMP2 (epithelial membrane protein 2)
- ATF4 (activating transcription factor 4)
- RRAGD (Ras related GTP binding D)
- SULT1A1 (sulfotransferase family 1A member 1)
- HSPB8 (heat shock protein family B (small) member 8)
- NIBAN1 (niban apoptosis regulator 1)
- CCN3 (cellular communication network factor 3)
- AKR1C2 (aldo-keto reductase family 1 member C2)
- PHYH (phytanoyl-CoA 2-hydroxylase)
- SLC7A11 (solute carrier family 7 member 11)
- SQSTM1 (sequestosome 1)
- HMGCS1 (3-hydroxy-3-methylglutaryl-CoA synthase 1)
- SATB1 (SATB homeobox 1)
- MSMO1 (methylsterol monooxygenase 1)
- LDLR (low density lipoprotein receptor)
- PRR15L (proline rich 15 like)
- HSPA1A (heat shock protein family A (Hsp70) member 1A)
- NQO1 (NAD(P)H quinone dehydrogenase 1)
- KYNU (kynureninase)
- HOPX (HOP homeobox)
- ACTA2 (actin alpha 2, smooth muscle)
- MN1 (MN1 proto-oncogene, transcriptional regulator)
- CRYAB (crystallin alpha B)
- LGALS3 (galectin 3)
- ANGPT1 (angiopoietin 1)
- INSIG1 (insulin induced gene 1)
- G6PD (glucose-6-phosphate dehydrogenase)
- IDH1 (isocitrate dehydrogenase (NADP(+)) 1)
- PTN (pleiotrophin)
- S100A11 (S100 calcium binding protein A11)
- PCK2 (phosphoenolpyruvate carboxykinase 2, mitochondrial)
- HERPUD1 (homocysteine inducible ER protein with ubiquitin like domain 1)
- NEAT1 (nuclear paraspeckle assembly transcript 1)
- ANKRD13C-DT (ANKRD13C divergent transcript)
- PPL (periplakin)
- FOLR1 (folate receptor alpha)
- SCD (stearoyl-CoA desaturase)
- CYP51A1 (cytochrome P450 family 51 subfamily A member 1)
- AKR1C1 (aldo-keto reductase family 1 member C1)
- HACD1 (3-hydroxyacyl-CoA dehydratase 1)
- PYCR1 (pyrroline-5-carboxylate reductase 1)
- THBS2 (thrombospondin 2)
- SERPINA1 (serpin family A member 1)
- CEBPB (CCAAT enhancer binding protein beta)
- SLC67A1 (solute carrier family 67 member 1)
- AHNAK2 (AHNAK nucleoprotein 2)
- S100A14 (S100 calcium binding protein A14)
- LMO4 (LIM domain only 4)
- ASAH1 (N-acylsphingosine amidohydrolase 1)
- GNAI1 (G protein subunit alpha i1)
- TPP1 (tripeptidyl peptidase 1)
- MXI1 (MAX interactor 1, dimerization protein)
- MFAP3L (microfibril associated protein 3 like)
- CRABP2 (cellular retinoic acid binding protein 2)
- TFF1 (trefoil factor 1)
- SFN (stratifin)
- S100A8 (S100 calcium binding protein A8)
- HMOX1 (heme oxygenase 1)
- ANXA1 (annexin A1)
- SQLE (squalene epoxidase)
- CYP4B1 (cytochrome P450 family 4 subfamily B member 1)
- BLVRB (biliverdin reductase B)
- SLC2A3 (solute carrier family 2 member 3)
- ASNS (asparagine synthetase (glutamine-hydrolyzing))
- SERPINB2 (serpin family B member 2)

Down-regulated or lower (48):
- ALDH1A1 (aldehyde dehydrogenase 1 family member A1)
- APMAP (adipocyte plasma membrane associated protein)
- ATP1B1 (ATPase Na+/K+ transporting subunit beta 1)
- AXL (AXL receptor tyrosine kinase)
- BANK1 (B cell scaffold protein with ankyrin repeats 1)
- CCN2 (cellular communication network factor 2)
- CENPU (centromere protein U)
- COL1A2 (collagen type I alpha 2 chain)
- CSE1L (chromosome segregation 1 like)
- CXCL1 (C-X-C motif chemokine ligand 1)
- CXCL10 (C-X-C motif chemokine ligand 10)
- CXCL11 (C-X-C motif chemokine ligand 11)
- CYTL1 (cytokine like 1)
- EFNB2 (ephrin B2)
- EPHB2 (EPH receptor B2)
- ETV1 (ETS variant transcription factor 1)
- EZH2 (enhancer of zeste 2 polycomb repressive complex 2 subunit)
- FAM3C (FAM3 metabolism regulating signaling molecule C)
- HOXA10 (homeobox A10)
- ICMT (isoprenylcysteine carboxyl methyltransferase)
- IGFBP7 (insulin like growth factor binding protein 7)
- ITGA6 (integrin subunit alpha 6)
- LGALS3BP (galectin 3 binding protein)
- LOXL2 (lysyl oxidase like 2)
- LRIG1 (leucine rich repeats and immunoglobulin like domains 1)
- MCM7 (minichromosome maintenance complex component 7)
- MMP12 (matrix metallopeptidase 12)
- MMP9 (matrix metallopeptidase 9)
- NFE2L3 (NFE2 like bZIP transcription factor 3)
- NRIP3 (nuclear receptor interacting protein 3)
- NT5E (5'-nucleotidase ecto)
- OLFM4 (olfactomedin 4)
- PCNA (proliferating cell nuclear antigen)
- PLAT (plasminogen activator, tissue type)
- PLAU (plasminogen activator, urokinase)
- PLAUR (plasminogen activator, urokinase receptor)
- PLPP3 (phospholipid phosphatase 3)
- PRKAR2B (protein kinase cAMP-dependent type II regulatory subunit beta)
- RTN1 (reticulon 1)
- SCUBE2 (signal peptide, CUB domain and EGF like domain containing 2)
- SERPINE2 (serpin family E member 2)
- SFRP1 (secreted frizzled related protein 1)
- SMC4 (structural maintenance of chromosomes 4)
- SOX9 (SRY-box transcription factor 9)
- SRGN (serglycin)
- TNFSF10 (TNF superfamily member 10)
- TOP2A (DNA topoisomerase II alpha)
- UBE2C (ubiquitin conjugating enzyme E2 C)
